Organism: Homo sapiens
Source: Harmonizome dataset Tahoe Therapeutics Tahoe 100M Perturbation Atlas
Set type: drug perturbation
Association: gene-drug perturbation associations by differential expression of gene following drug perturbation
Measurement: gene expression by RNA-seq

Increased expression (100):
COL5A2 ZNF608 ADGRG6 ERBB4 JMJD1C RAD51B SHROOM3 SOX5 TOX RERE DSCAM NR4A3 VCL KMT2C ZNF638 LRBA CABIN1 UBR5 CCDC88A RBPJ ZNF644 VMP1 CELF2 WSB1 BNC2
APBB2 PRICKLE1 PCM1 HOMER1 HSPA8 SIPA1L1 TBC1D5 KMT2E PCBP2 ITSN1 SFPQ ERO1A MLIP UBA6 HELLS MEMO1 PDE7A PHLPP1 BRWD1 SERTAD2 KDM6A NUP58 DST RPL3 RBFOX2
ARIH1 WLS NALF1 PDE8A HNRNPA2B1 HUWE1 MLLT10 AUTS2 CARD18 SEMA3D MED13 CDC73 APP CDH18 DNAJC1 H1-0 SYNE2 PRRC2C RCOR1 PRPF40A ZFAND3 DYRK1A SPTAN1 NR2F1 ARL15
SETD5 SPTBN1 ZC3H12B JUN P4HA1 EEF2 SRRM2 BCAS3 OGA EGR1 WNK1 BCLAF1 PFKFB4 ZNF292 SSBP2 NFAT5 MGAT5 IGF2BP3 IGF2BP2 USP9X VPS13B MCL1 PNISR PACS1 PDK3

Decreased expression (100):
NPAS3, HSP90B1, HSPA5, CTNNA3, RPS24, PTMA, HSP90AB1, IARS1, CTNNA2, RPLP1, RPS8, NPM1, GJA1, SCD, HSPD1, TMSB10, RPL4, CANX, RPS5, ZNF33A, RPS19, ZNF217, RPLP0, RPL34, RSL1D1,
RACK1, RPS13, YWHAB, RPL31, RPL12, RPL37A, VIM, TPT1, LDHA, RPS27A, RPL6, CCT4, EMP1, RPS28, RPL7, MAP4, TENM3, CENPF, SERBP1, KPNB1, ARL6IP1, SNRPD3, RPS23, TOMM20, ESF1,
RPL38, BLTP2, RPL36A, TMEM14B, HNRNPU, SLC7A1, ZNF770, RPL35A, NARS1, PITPNB, GNL3, NGLY1, PDIA3, RPLP2, RPS6KB1, HNRNPD, ZFP64, XPOT, SRP72, RPS25, HSPA4, KIAA1958, FAU, SSR1, HMGB1,
ARF1, ARPC2, CALM2, RPS6, HSPA9, RPS4X, HNRNPK, TUBA1B, ZFR, RPL10A, MYL12A, ARFGEF2, RAN, RPL7A, CDV3, HHIP, RPL32, PPP1CC, PREPL, DFFA, RPL17-C18orf32, MTHFD1L, PDIA5, CCT5, DNAJA1

Gene set: Cysteamine (hydrochloride)_C-33 A
Cysteamine (hydrochloride) perturbation in C-33 A cell line (Tahoe Therapeutics)
